Gene list: DDX6
Species: Homo sapiens
Database: Harmonizome dataset LINCS L1000 CMAP CRISPR Knockout Consensus Signatures
Description: DEAD (Asp-Glu-Ala-Asp) box helicase 6. This gene encodes a member of the DEAD box protein family. The protein is an RNA helicase found in P-bodies and stress granules, and functions in translation suppression and mRNA degradation. It is required for microRNA-induced gene silencing. Multiple alternatively spliced variants, encoding the same protein, have been identified. [provided by RefSeq, Mar 2012] (NCBI Entrez Gene Database, 1656)
Link: https://ncbi.nlm.nih.gov/gene/1656
Set type: gene perturbation
Association: gene-gene associations by differential expression of gene A following perturbation of gene B
Measurement: gene expression by L1000 assay

Increased expression (250):
IFI44L, IFI27, IFI6, IFIT1, ISG15, MX1, IFI44, HERC6, IRF7, IFIT3, MX2, OAS1, OAS2, AQP3, RSAD2, RIGI, LSM5, IFITM1, IFI16, BST2, ISG20, PRAME, HOPX, CDKN1A, HERC5,
SP110, CDK5R1, OAS3, IFI35, DDX60, IRF9, CLEC2B, AQP1, MT1F, OASL, SAMD9, PDZK1IP1, DENND1B, SP100, XIC, CFI, TM4SF1, AMDHD2, IFIH1, RTP4, ABAT, EGR3, USP18, PARP12, MT1E,
S100A4, ARAP2, TACSTD2, S100A2, CFB, ETFB, TNFSF10, LEF1, MT1G, TMEM140, ASS1, UBE2L6, SCGB1D2, PHLDA2, CXCL14, CD55, NT5E, LY6E, LGALS3BP, EFNA1, XAF1, IFIT2, SC5D, HSPA1A, HLA-B,
NEU1, THBS2, SOCS1, GOLT1B, AZGP1, GULP1, MAP4K4, PLAAT4, NMU, CTSA, PLAU, MT1HL1, LINC00623, QPRT, P4HA2, IL32, BCHE, CD99, FOLR1, PRSS21, SELENBP1, AMIGO2, FOSL2, ECI2, IFITM2,
CPM, SGCB, RGS16, RGS10, LY96, CD9, RNF125, TFPI, DIPK1A, GPR65, JUP, PMEPA1, SAT1, PPP1R13B, LRP4, GREM1, PDGFC, S100A10, INHBA, DNAJA3, BTN3A3, SP140L, IFIT5, H2BC5, GOLM1,
IFITM3, GALNT3, GBP2, ACP3, HSD17B6, MKNK2, SLC4A4, TRIM21, UROD, LRRN3, GMPR, UPP1, HLA-DRB1, CDIPT, HBP1, RAB38, PRDX2, HSPB8, LPAR6, CSGALNACT1, ALDOB, ARG2, PRSS8, KLK10, SLC47A1,
PPARG, MT1X, ABCB1, CCN3, MT1H, STK17A, MAOA, SMAD3, LAMP1, PPIC, TKTL1, FKBP11, KLK5, GLRX, HMOX1, GDF15, PLAAT3, ESYT1, MICB, KRT14, LTB, DPP4, ATP5F1E, TNIP1, NKX2-1,
RAMP1, CDC42, MAF, PHF11, MXI1, H2AC6, HOXC6, SLC7A8, MCL1, PLAT, RELB, CREM, VEGFA, GNG5, CCNG2, USP15, EVI2A, KRT1, SMPDL3A, SLC12A8, RRAGC, MICAL2, MAGED2, BPHL, KLRB1,
GADD45A, TAX1BP3, AOC1, ORMDL2, PGGHG, CRYBG1, TUBB2A, RCBTB2, ASNS, RAB29, AEBP1, PBXIP1, SERPINI1, ASPN, NOX4, CTSB, RALA, GNAS, PSME1, RNF128, SKAP2, LEPROT, EIF2AK2, PIK3CD, SQSTM1,
SORD, N4BP1, TARP, ADIRF, DENND2D, KLK7, DIO1, TMEM176B, FADS3, GBP1, RGS4, GUCY1A1, MDK, OSBPL8, FN1, CANT1, AREG, GSTM3, VAMP8, ERGIC2, PPP1R16B, TDRD7, TRIM22, RASGRP2, RIT1

Decreased expression (250):
BEX1 CHMP4A SIK1 NTS RPS4Y1 PAPSS1 PROM1 PTCH1 RARRES1 IPO5 KAZN OLFM1 ITM2A DLGAP5 FABP7 SUB1 FGFR3 CCP110 CXCL9 PBX1 SPRY2 AGPAT5 ANP32E ALDH1A1 HNRNPA3
MYB WEE1 SRSF1 DGKZ MUC5B STEAP3 MMP12 ALDH3A1 LTBP1 CYP26B1 AGAP1 ADAM28 SLC26A2 MNAT1 LYZ SNAP25 CRISP3 ID1 ADAMDEC1 GAS1 MYO5C NRN1 KIF20A PIP5K1B PCNA
TARDBP BLTP2 DHDDS S100P AGR2 UPK1B ALDH2 SRC DAPK1 DMD ANXA4 BTBD3 HMGB1 UBE2G2 KIF15 FMO2 CCNA2 CLDN10 CENPE S100A8 BPIFA1 LMNB2 MMP9 PCSK1 CD14
KIF1B KIF11 GGA1 VRK1 FAM3C PADI2 GPRC5B FOXC1 PJA2 HNRNPH3 MEIS1 CYBA CSF2RB FAM216A AMPD3 HNRNPL MYCN UBE2S ASCL1 TNS3 METRN APLP1 KDM5D GPATCH8 SEH1L
SOX11 CDC20 BCLAF1 PSIP1 MUC4 ADGRG2 NOVA1 SPA17 GPX2 MEF2C IFT81 CCNF DZIP1 CDCA4 PNN SEPTIN11 CHST1 ATMIN PUS7 FBXO11 B4GALT6 PER2 GMDS PFN2 NDRG2
ZNF423 TMEM231 DNAAF5 ROCK2 CD163 CEP55 ENOPH1 WFDC2 VRK2 CLU UAP1 H2AX PRR7 DPYSL2 SEPHS1 UTP18 ST6GAL1 HCLS1 ID2 HNRNPD ATP1A2 SEC14L1 QKI MARCKS ZBTB38
KRT19 THAP9-AS1 AUTS2 PLEK HSPA14 RPIA PIP CCL19 CYFIP1 LZTFL1 TBC1D8 ENO2 SIPA1L1 TSPO AKR1C2 PRKCB GTSE1 SRI VPS13C PRKAR2B MPHOSPH9 EHBP1 CIT KPNA3 HMMR
DBF4 CLIP3 FAR2 PAXBP1 HMGN5 TRIP13 RPS5 MACROH2A2 SMC4 NR1D2 COL2A1 TSPYL5 SRSF7 PIGR GNAQ ANP32A LIG1 EREG DPY19L2P2 OIP5 DKC1 HNRNPA2B1 TESC PCF11 BIRC5
POSTN MFAP4 FBXO5 ECHDC1 STATH ATP2A2 CENPM RMI1 TTC27 MKI67 TNKS LIN28A NEIL3 ZBTB18 PTGES KANK1 SIX1 KRT7 FCGRT KIF18B VARS1 RRS1 CEACAM5 LARP4B EIF6
SNRPA PURA CAD DIMT1 PPP3CB CBFB APIP CRMP1 NFKBIE HNRNPM TMEM47 POU5F1B TFDP1 PRMT1 F3 DDX46 MTHFD1 RXYLT1 SCGB1A1 EIF1AY CAV1 KRR1 PLCB4 HMGB3 EIF4E
